LATS1
Homo sapiens, Harmonizome dataset CM4AI KOLF21J CRISPRi Gene Perturbation Atlas

large tumor suppressor kinase 1. The protein encoded by this gene is a putative serine/threonine kinase that localizes to the mitotic apparatus and complexes with cell cycle controller CDC2 kinase in early mitosis. The protein is phosphorylated in a cell-cycle dependent manner, with late prophase phosphorylation remaining through metaphase. The N-terminal region of the protein binds CDC2 to form a complex showing reduced H1 histone kinase activity, indicating a role as a negative regulator of CDC2/cyclin A. In addition, the C-terminal kinase domain binds to its own N-terminal region, suggesting potential negative regulation through interference with complex formation via intramolecular binding. Biochemical and genetic data suggest a role as a tumor suppressor. This is supported by studies in knockout mice showing development of soft-tissue sarcomas, ovarian stromal cell tumors and a high sensitivity to carcinogenic treatments. Two protein-coding transcripts and one non-protein coding transcript have been found for this gene. [provided by RefSeq, Jul 2012] (NCBI Entrez Gene Database, 9113)

Set type: gene perturbation
Association: gene-gene perturbation associations by differential expression of gene A following perturbation of gene B
Measurement: gene expression by RNA-seq

Increased expression (222):
TNFRSF19 SCG2 SLC26A4 KRTAP10-9 ZEB2 NDST4 HGD HES3 RIMBP2 UMOD NPAP1 SLFN11 TNFRSF17 TMIE PCDHA7 PCDHA2 CAPN14 ACTL8 DDX43 NRN1 PIGR GSTM5 FAM90A1 TYRP1 TMEM71
SHH LRRC63 PRDM12 PGBD4 CLEC14A ASGR2 SPACA7 PRR22 GUCY2F SFTPD SIGLEC1 RSPO1 FABP4 CIITA DIRAS3 HCRTR2 TRIM74 ADAMTSL5 GADL1 PRR29 CHRD LOC122394732 MYOCOS SQOR SELP
AVPR1A LTB4R2 PNLIPRP1 BNC1 STX11 APOBEC3H CCDC198 BRME1 LY6S-AS1 ANKRD42-DT ZNF593OS CFAP97D2 SMIM45 SMIM43 H2BC3 MPIG6B PCARE LMNTD1 TMPRSS6 SMPX OOSP1 IL1R1 MS4A13 CCR9 PIWIL3
MYOC ADGRG1 TMEM235 ULBP1 HAL LRRC71 ADRB3 TREX2 OR52E4 GATA1 POU2F3 DLK2 MOV10L1 COX8C GPR88 SLC22A25 GOLGA6D KCNA6 C18orf63 GP5 FATE1 SPANXC C11orf97 AQP2 HHATL
CYSLTR1 RBMXL3 MR1 HS3ST6 KRTAP21-2 PMP2 EBF2 LRRC46 KCNK4 KCNK9 ZSCAN4 HBE1 TPGS2 NIPAL4 NPBWR1 GDPD3 PENK TCAP CSDC2 DCN MYLK2 POU4F1 GOLGA8N HOXA11 PIP
SLC17A8 COX7B2 ISLR CHI3L1 LRRK2 CATIP ITGA10 PHOX2B KCNV1 CFAP61 TMEM200B MLC1 PANO1 FGF9 TMEM212 SLC34A1 LAMP3 RBP4 SYTL4 IRX5 PF4V1 ICAM2 MMP13 FCGR3A BANF2
ASCL2 POTEG C5AR2 ABCA4 AMPD1 ABCA13 TECRL NR4A3 DDX4 POU3F3 LDHAL6A UBE2QL1 ARHGEF38 EYA4 PCDH9 TMEM151A NEBL TPO LRRC26 CFAP418 SSH3 WARS2 PSTPIP2 MAPKAPK3 TYSND1
NCAPD2 PVALEF MARCHF8 YIPF1 NBPF26 ASB18 UQCRC1 BTBD9 AFMID OR10A2 SPINK6 TARBP2 MPC1 YPEL4 SDSL AKAP1 LRRFIP1 KIF5C GNAI3 COG5 MYO15B RAB11FIP5 SLC2A7 H4C3 ENTREP3
TANK ZBTB21 MACROH2A2 CDC27 OSBPL5 ZNG1B PRPF8 RRBP1 NCBP3 KLF7 PDE4DIP GATAD2A TAFA4 CASP7 ACVR1C APOL2 ATXN10 PPP2R2A SBNO1 AP4S1 TMEM39B CLMP

Decreased expression (112):
FAM240C, PTGER1, CNTN3, CHD5, DPYSL4, BTBD19, EBI3, CBFA2T3, MAEL, IFI16, ECM1, PBXIP1, COL11A2, ASMT, SLC5A11, AGA-DT, RHCG, FAM131C, HAPLN1, SUB1, KCNG2, TEX53, SYCP1, HRH4, TNNI1,
COL8A1, KCNRG, BMX, UPK1B, ARL13A, SCUBE3, XIRP2, KRT222, S100Z, RBM24, TSPAN16, GABRA5, MATR3, TENT2, ATG5, KNTC1, ZNF263, PIMREG, PP2D1, AAMP, SYT6, GPRIN1, BICD2, ACTA2, ZNF202,
TBKBP1, MCF2L2, SMAP2, SYNPO2L, JOSD2, PEX14, SPIB, DTX2, VPS9D1, NPAS2, TRERF1, PTAFR, RAB27B, GXYLT2, EFCAB10, PGAP3, NOS1AP, B4GALT2, THAP9, SNX12, H2AC6, RBM44, IGSF23, NDUFA11, ZNF652,
TCF7L1, GTF2IRD2B, ADGRD2, LRRC51, ECSCR, TMEM61, ATP5F1D, C8orf33, LATS1, DNAJC12, MRPL34, KCNJ13, ZFP41, PTPRA, NDFIP1, TRAPPC8, TIMM23B, HIVEP1, KIF27, CKMT1A, HOGA1, EXD1, MOSPD1, SMIM10L2B, RND2,
VAPB, MAMDC2, RPS27, CDK13, XPO6, UBE2D1, RHEBL1, UNG, RPL39L, MOGAT1, ZNF837, SCD5
